Organism: Homo sapiens
Source: Enrichr library LINCS L1000 Chem Pert
Set type: genes differentially expressed after treatment with a drug or compound
Resource: https://clue.io/

Up-regulated or higher (129):
- AAK1 (AP2 associated kinase 1)
- ABCA6 (ATP binding cassette subfamily A member 6)
- ACOX3 (acyl-CoA oxidase 3, pristanoyl)
- ADCYAP1 (adenylate cyclase activating polypeptide 1)
- AFAP1 (actin filament associated protein 1)
- AK2 (adenylate kinase 2)
- AKAP13 (A-kinase anchoring protein 13)
- AKIRIN2-AS1
- AKR1C2 (aldo-keto reductase family 1 member C2)
- AOX1 (aldehyde oxidase 1)
- AP1S1 (adaptor related protein complex 1 subunit sigma 1)
- APOE (apolipoprotein E)
- ARF6 (ARF GTPase 6)
- ARG2 (arginase 2)
- ASCL3 (achaete-scute family bHLH transcription factor 3)
- ASIC2 (acid sensing ion channel subunit 2)
- ATF2 (activating transcription factor 2)
- ATP6V0E1 (ATPase H+ transporting V0 subunit e1)
- BEX4 (brain expressed X-linked 4)
- BMAL1 (basic helix-loop-helix ARNT like 1)
- BTN3A2 (butyrophilin subfamily 3 member A2)
- C6orf15 (chromosome 6 open reading frame 15)
- CACNG5 (calcium voltage-gated channel auxiliary subunit gamma 5)
- CALD1 (caldesmon 1)
- CAPN10 (calpain 10)
- CAV2 (caveolin 2)
- CAV3 (caveolin 3)
- CBLL1 (Cbl proto-oncogene like 1)
- CCDC106 (coiled-coil domain containing 106)
- CCNA2 (cyclin A2)
- CD209 (CD209 molecule)
- CD47 (CD47 molecule)
- CDC14A (cell division cycle 14A)
- CEBPD (CCAAT enhancer binding protein delta)
- CFH (complement factor H)
- CGGBP1 (CGG triplet repeat binding protein 1)
- CHD4 (chromodomain helicase DNA binding protein 4)
- CLN5 (CLN5 lysosomal BMP synthase)
- CMKLR1 (chemerin chemokine-like receptor 1)
- COL1A2 (collagen type I alpha 2 chain)
- COMMD4 (COMM domain containing 4)
- CRIM1 (cysteine rich transmembrane BMP regulator 1)
- CRTC3 (CREB regulated transcription coactivator 3)
- CRY2 (cryptochrome circadian regulator 2)
- CRYGB (crystallin gamma B)
- CRYGC (crystallin gamma C)
- CRYZ (crystallin zeta)
- CSF2 (colony stimulating factor 2)
- CTAGE11P (CTAGE family member 11, pseudogene)
- CTRB2 (chymotrypsinogen B2)
- CTSB (cathepsin B)
- CYP2C9 (cytochrome P450 family 2 subfamily C member 9)
- DACT1 (dishevelled binding antagonist of beta catenin 1)
- DCAF6 (DDB1 and CUL4 associated factor 6)
- DCTD (dCMP deaminase)
- DIP2C (DIP2 acetate--CoA ligase C (putative))
- DNAH3 (dynein axonemal heavy chain 3)
- DNAH7 (dynein axonemal heavy chain 7)
- DNAJC6 (DnaJ heat shock protein family (Hsp40) member C6)
- DNMT3L (DNA methyltransferase 3 like)
- DPM2 (dolichyl-phosphate mannosyltransferase subunit 2, regulatory)
- DPT (dermatopontin)
- DRD3 (dopamine receptor D3)
- DST (dystonin)
- DUSP22 (dual specificity phosphatase 22)
- EBP (EBP cholestenol delta-isomerase)
- EDA (ectodysplasin A)
- EI24 (EI24 autophagy associated transmembrane protein)
- EIF3A (eukaryotic translation initiation factor 3 subunit A)
- ENPEP (glutamyl aminopeptidase)
- EPHA3 (EPH receptor A3)
- EPS15L1 (epidermal growth factor receptor pathway substrate 15 like 1)
- ERAP1 (endoplasmic reticulum aminopeptidase 1)
- ERBB3 (erb-b2 receptor tyrosine kinase 3)
- ETV2 (ETS variant transcription factor 2)
- F11R (F11 receptor)
- FASTKD2 (FASTK mitochondrial RNA regulator 2)
- FBLN1 (fibulin 1)
- FSTL3 (follistatin like 3)
- FUBP1 (far upstream element binding protein 1)
- GAPDH (glyceraldehyde-3-phosphate dehydrogenase)
- GLO1 (glyoxalase I)
- GPER1 (G protein-coupled estrogen receptor 1)
- GRIK1 (glutamate ionotropic receptor kainate type subunit 1)
- GRIN1 (glutamate ionotropic receptor NMDA type subunit 1)
- GRIN2A (glutamate ionotropic receptor NMDA type subunit 2A)
- GUF1 (GTP binding elongation factor GUF1)
- H2BC8 (H2B clustered histone 8)
- HAVCR1 (hepatitis A virus cellular receptor 1)
- HCCS (holocytochrome c synthase)
- HSD17B11 (hydroxysteroid 17-beta dehydrogenase 11)
- HSPA1L (heat shock protein family A (Hsp70) member 1 like)
- IDUA (alpha-L-iduronidase)
- IFNGR1 (interferon gamma receptor 1)
- IGF2BP2 (insulin like growth factor 2 mRNA binding protein 2)
- IVNS1ABP (influenza virus NS1A binding protein)
- JAG2 (jagged canonical Notch ligand 2)
- JPT2 (Jupiter microtubule associated homolog 2)
- LINC00472 (long independently transcribed non-coding RNA 472)
- MAMLD1 (mastermind like domain containing 1)
- MISP (mitotic spindle positioning)
- NPHP4 (nephrocystin 4)
- NVL (nuclear VCP like)
- OPCML (opioid binding protein/cell adhesion molecule like)
- OPHN1 (oligophrenin 1)
- PACSIN3 (protein kinase C and casein kinase substrate in neurons 3)
- PEX5L (peroxisomal biogenesis factor 5 like)
- PKP3 (plakophilin 3)
- PLK1 (polo like kinase 1)
- PLPBP (pyridoxal phosphate binding protein)
- PPFIBP1 (PPFIB scaffold protein 1)
- PPIA (peptidylprolyl isomerase A)
- PPIL2 (peptidylprolyl isomerase like 2)
- PTGDR (prostaglandin D2 receptor)
- PTPRC (protein tyrosine phosphatase receptor type C)
- RELB (RELB proto-oncogene, NF-kB subunit)
- RGS5 (regulator of G protein signaling 5)
- RHO (rhodopsin)
- RIT1 (Ras like without CAAX 1)
- SHC1 (SHC adaptor protein 1)
- SMAD3 (SMAD family member 3)
- SMC1A (structural maintenance of chromosomes 1A)
- SRSF11 (serine and arginine rich splicing factor 11)
- TCP11L1 (t-complex 11 like 1)
- TRAPPC3 (trafficking protein particle complex subunit 3)
- TRIM13 (tripartite motif containing 13)
- UCP3 (uncoupling protein 3)
- YIPF1 (Yip1 domain family member 1)
- ZWINT (ZW10 interacting kinetochore protein)

Down-regulated or lower (196):
AAK1, ABLIM1, ACOT13, ACTB, ACTR5, ADAM3A, ADAM5, ADAMTS9, ADCK2, ADD3, ADGRB3, ALAD, ALOX12, AMD1, AMH, ANK2, ANKHD1, ANKLE2, ANKRD2, ANKRD27, ANKRD36BP2, ANXA2, ANXA3, ANXA5, APAF1,
APBA1, APC2, APPBP2, ARHGAP35, ARHGDIB, ARHGEF40, ARIH2, ARL1, ARMC8, ARSL, ASB1, ASB8, ASS1, ASTN1, ATG4B, ATP5MJ, ATP6V0A4, ATP6V1D, ATP8B4, ATP9A, AURKA, B3GAT3, BAD, BCAR3, BCKDHB,
BCL6, BDH1, BMP1, BTBD7, BTC, BTN3A1, C19orf53, C2CD2, CACNA1I, CACNB1, CACNG1, CALML4, CAPNS1, CAPRIN1, CASK, CASP10, CATSPERZ, CCNP, CCPG1, CD47, CD55, CD84, CD86, CDC14A, CDC16,
CDH18, CDHR5, CDKL5, CENPA, CES3, CFLAR, CLDN7, CLDN9, CLSTN1, CNIH1, CNMD, CNTLN, COA1, COASY, COL4A6, COL5A1, COL8A1, CYP1A1, CYP2D6, CYP51A1, DAXX, DBN1, DCAKD, DDX19A, DDX5,
DEGS1, DHRS2, DIAPH2-AS1, DLK2, DLX4, DNAJC4, DUSP3, EED, EID1, EIF3H, EIF4A1, EIF4G1, EPHA4, EPOR, EPS8L2, EVA1B, FAM149B1, FAM215A, FERMT2, FGF18, FGFR2, FIRRM, FOLH1, FRAT1, FRAT2,
FUBP1, GABPB1, GABRA5, GABRG2, GABRR2, GATA3, GDF2, GFI1B, GGTLC2, GMIP, GMPR2, GNAS, GORASP2, GPATCH3, GPLD1, GPR25, GPX7, GRK3, GRN, GTF2A1, GTF2H4, GTF2H5, GTPBP4, GUCA2B, GUCY1A2,
H2AC8, H2AZ2, HMGCS1, HROB, IFNA14, IKBKE, JMJD6, KIFBP, LAGE3, LINC01565, LSR, LYRM1, MAPKAPK5, MYL9, NGRN, NIBAN1, NPC2, NUP133, OXCT1, PAFAH1B3, PAICS, POU2F1, POU2F2, PPP2R2D, PRKACA,
PSMC6, PSME2, PTPRC, QTMAN, RPL39L, RPN1, SACK1E, SH3BP5, SLC14A2, SMC4, SNCA, STAT5B, TEDC2, TFDP1, TIMM17B, TRMT5, TXNL4B, UBE3B, WASF3, WASHC3, ZC2HC1C

Gene set: CPC014 PC3 24H-BRD-K68174511-10.0
